Organism: Homo sapiens
Source: Enrichr library LINCS L1000 Chem Pert
Set type: genes differentially expressed after treatment with a drug or compound
Resource: https://clue.io/

Up-regulated or higher (145):
ACAT2, ACP5, ADA2, ADAMTS1, AGRN, ALDH2, AMFR, ANO1, AOC1, APLP2, AQP1, ATF3, BBX, BCHE, BHLHE40, BPIFA1, CALB1, CCL20, CD4, CD84, CERS6, CFD, CHN2, CLDN3, CLU,
COL11A1, COL1A1, COL3A1, COL6A1, CPVL, CTSB, CTSC, CTSZ, CTTN, CXCL8, CYB561, DEFB1, DIO2, DMXL2, E2F2, ECM1, EGR1, EGR3, EPHA3, EPHX1, ESR1, FABP6, FAM162A, FGL2, FKBP14,
FMO2, FOS, FOSB, FOXF1, FYB1, GADD45B, GLIPR1, GLT8D2, GPM6A, GRN, GUCY1A1, GUSBP3, ID3, IDS, IER3, IFITM1, IGFBP3, ISG15, ITFG1, ITPR1, JUN, JUNB, KCNJ2, LCK, LDHB,
LEF1, LEFTY1, LOC100505650, LPXN, LRRC17, LTB, LTBP1, MAGEA3, MAGEA6, MAN2B1, MAPKAPK3, ME1, MLLT11, MMP1, MMP9, MXI1, MYCN, NAP1L3, NOTCH3, NR4A1, NTS, OVGP1, PAWR, PCBP2, PCOLCE2,
PDK4, PDZK1, PLD3, PLS1, PODXL, POLR2I, PPT1, PRKAR2B, PSPH, PTPRD, PTPRO, RAB11FIP1, RBP1, REG1A, RGS4, RGS5, RNASET2, RPL31, RPS5, SEL1L3, SERPINA3, SERPINA5, SERPINF1, SFRP4, SH2D1A,
SLC1A4, STAP2, STC1, TCN2, TFF3, TFPI2, TLR4, TNFAIP2, TNFSF10, TPD52, TRBC1, TRD, TRDV3, TSPAN7, TYROBP, VTCN1, WIF1, XIST, ZFPM2, ZNF91

Down-regulated or lower (71):
ARNT2, ARPC5L, ATMIN, ATP1B1, AURKA, BLCAP, BTG3, CCNA2, CCNB2, CDC20, CENPA, CSRP1, DDIT4, DDX3Y, DKK1, DUSP6, EDNRB, FHL2, FMO5, FOSL1, GAS1, GLOD4, GPX2, H2AX, HPGD,
HSPA8, IGFBP4, ITGB4, KDM5D, KRT14, KRT15, KRT7, MAPKAPK2, MELK, MKNK2, MPRIP, MRPS12, MYBPC1, NUP62, PACSIN2, PCLAF, PCNA, PDE4B, PDGFA, PEG10, PLK1, PMP22, POU2AF1, PSD3, PTX3,
PUF60, RAD51C, RASA1, RPS4Y1, S100P, SNRPB, SORBS1, SYNCRIP, SYNE3, TBL1X, TGFBR2, TOP2A, TRAM2, TUBB3, TUBB6, TXLNA, TYMS, UAP1, UBE2C, USP1, VPS37B

Gene set: LJP006 HME1 24H-BMS-387032-1.11
